# PD173212

Organism: Homo sapiens
Source: Enrichr library Proteomics Drug Atlas 2023
Set type: proteins whose abundance changes after treatment with a compound
Resource: https://www.nature.com/articles/s41587-022-01539-0

Up-regulated or higher (144):
ARG2, ZNF658, RPL37, RETREG1, SOS2, DIPK1B, DNAL4, ABRAXAS1, MYRF, TNFRSF12A, MIIP, MLF1, GCH1, FAM110A, DCAF12, KPTN, SH2D3A, METTL26, KLK10, CUL7, TMBIM6, MEX3A, KLK7, PEX2, PDP2,
RNF19A, NMNAT3, COX19, MORC4, ODC1, TNFRSF21, LAMC2, TTC8, SAP30L, ANKS6, UBXN8, CELSR1, KLK6, TMEM160, CAPN6, ABHD2, MCL1, DCUN1D4, KIZ, ZNF707, KIAA1586, NRP1, KDELR3, ZNF749, H1-0,
SNRNP35, DPP8, ZNF346, PIGW, ALG12, PIGX, TNIP2, SNX29, TMEM242, LMTK2, FSIP2, ZSCAN5A, VCF1, SERPINE1, ZNF525, MSANTD3, PDE4DIP, PRKCH, VIM, FYRD1, BLOC1S3, CHAC1, CEP290, SH2B3, PUM2,
NR1D1, ENO1, NPDC1, PEX19, NDEL1, ABHD3, FHOD3, DHDDS, PLEKHG6, E2F2, PLA2G12A, GREB1L, PTPN21, RBCK1, UPP1, HPS1, WHR1, OSTM1, ABCC9, TIPE1, KLF4, CES2, HMGCR, SLC26A11, TRIB3,
PBX3, TMEM208, ZFP30, BRD7, MAPK7, NUS1, DALRD3, CNTROB, NRXN3, PHLDB3, CDC42EP3, PIM1, MBP, SOX13, POU2F1, TBP, VMA21, MBNL2, GDF15, CNTLN, ALMS1, SMIM19, CYP1A1, MUS81, KHK,
GIN1, B3GALNT1, CABLES2, DNAJB2, SMAD3, PARP16, ARL6IP6, NR1D2, NIBAN1, SERF2, FN1, TNFRSF6B, PIP4P2, AGPAT1, FAM53C, SREBF1, ITPRIPL2, ADCK5, ADAM22

Down-regulated or lower (145):
- KMT2E (lysine methyltransferase 2E (inactive))
- SLC31A1 (solute carrier family 31 member 1)
- FOSB (FosB proto-oncogene, AP-1 transcription factor subunit)
- SEMA6B (semaphorin 6B)
- PKD2 (polycystin 2, transient receptor potential cation channel)
- TRMT11 (tRNA methyltransferase 11)
- ZNF823 (zinc finger protein 823)
- FOXRED2 (FAD dependent oxidoreductase domain containing 2)
- MLLT6 (MLLT6, PHD finger containing)
- USP6NL (USP6 N-terminal like)
- NOP10 (NOP10 ribonucleoprotein)
- TMEM106C (transmembrane protein 106C)
- FAM193A (family with sequence similarity 193 member A)
- TSPAN5 (tetraspanin 5)
- CEP44 (centrosomal protein 44)
- ZDHHC12 (zDHHC palmitoyltransferase 12)
- DPY19L4 (dpy-19 like 4)
- SAYSD1 (SAYSVFN motif domain containing 1)
- FGFBP1 (fibroblast growth factor binding protein 1)
- MCOLN3 (mucolipin TRP cation channel 3)
- ITPRIPL1 (ITPRIP like 1)
- SLC10A4 (solute carrier family 10 member 4)
- RASSF5 (Ras association domain family member 5)
- SUSD1 (sushi domain containing 1)
- MINPP1 (multiple inositol-polyphosphate phosphatase 1)
- NECTIN3 (nectin cell adhesion molecule 3)
- ERLEC1 (endoplasmic reticulum lectin 1)
- COPRS (coordinator of PRMT5 and differentiation stimulator)
- GGCX (gamma-glutamyl carboxylase)
- ARHGAP44 (Rho GTPase activating protein 44)
- M1AP (meiosis 1 associated protein)
- FKBP10 (FKBP prolyl isomerase 10)
- FKBP2 (FKBP prolyl isomerase 2)
- GFOD1 (Gfo/Idh/MocA-like oxidoreductase domain containing 1)
- PLEKHH2 (pleckstrin homology, MyTH4 and FERM domain containing H2)
- NAPB (NSF attachment protein beta)
- SGCB (sarcoglycan beta)
- PRF1 (perforin 1)
- ZFP64 (ZFP64 zinc finger protein)
- TSPAN14 (tetraspanin 14)
- SLC1A3 (solute carrier family 1 member 3)
- S100A3 (S100 calcium binding protein A3)
- GNG5 (G protein subunit gamma 5)
- WNT10B (Wnt family member 10B)
- PPTC7 (protein phosphatase targeting COQ7)
- UGT8 (UDP glycosyltransferase 8)
- EFNB2 (ephrin B2)
- MAN1A1 (mannosidase alpha class 1A member 1)
- CLCN5 (Cl-/H+ antiporter 5)
- DNAJC3 (DnaJ heat shock protein family (Hsp40) member C3)
- MED31 (mediator complex subunit 31)
- ITGAV (integrin subunit alpha V)
- ZNF91 (zinc finger protein 91)
- FGFR2 (fibroblast growth factor receptor 2)
- TMEM131L (transmembrane 131 like)
- RNF145 (ring finger protein 145)
- HLA-E (major histocompatibility complex, class I, E)
- PHF1 (PHD finger protein 1)
- GALNT18 (polypeptide N-acetylgalactosaminyltransferase 18)
- WASF2 (WASP family member 2)
- PLIN2 (perilipin 2)
- TBC1D7 (TBC1 domain family member 7)
- ZNF296 (zinc finger protein 296)
- ENTPD7 (ectonucleoside triphosphate diphosphohydrolase 7)
- GALNT14 (polypeptide N-acetylgalactosaminyltransferase 14)
- CHSY1 (chondroitin sulfate synthase 1)
- PTPRD (protein tyrosine phosphatase receptor type D)
- COMMD6 (COMM domain containing 6)
- IFITM3 (interferon induced transmembrane protein 3)
- EVA1C (eva-1 homolog C)
- NABP1 (nucleic acid binding protein 1)
- TMEM40 (transmembrane protein 40)
- SLC71A2 (solute carrier family 71 member 2)
- SDF2 (stromal cell derived factor 2)
- CLDN3 (claudin 3)
- ENTPD6 (ectonucleoside triphosphate diphosphohydrolase 6)
- DUSP14 (dual specificity phosphatase 14)
- PWWP2B (PWWP domain containing 2B)
- NPHP3 (nephrocystin 3)
- ZNF483 (zinc finger protein 483)
- DYRK2 (dual specificity tyrosine phosphorylation regulated kinase 2)
- TTC39B (tetratricopeptide repeat domain 39B)
- TMEM259 (transmembrane protein 259)
- ZSCAN21 (zinc finger and SCAN domain containing 21)
- ICAM1 (intercellular adhesion molecule 1)
- ASXL2 (ASXL transcriptional regulator 2)
- TMEM222 (transmembrane protein 222)
- SVBP (small vasohibin binding protein)
- PRRG1 (proline rich and Gla domain 1)
- PCOLCE2 (procollagen C-endopeptidase enhancer 2)
- EPDR1 (ependymin related 1)
- NAA80 (N-alpha-acetyltransferase 80, NatH catalytic subunit)
- GJC1 (gap junction protein gamma 1)
- CD81 (CD81 molecule)
- SLC30A3 (solute carrier family 30 member 3)
- TMEM87B (transmembrane protein 87B)
- MICB (MHC class I polypeptide-related sequence B)
- DNAH6 (dynein axonemal heavy chain 6)
- MIB2 (MIB E3 ubiquitin protein ligase 2)
- MYORG (myogenesis regulating glycosidase)
- SNX19 (sorting nexin 19)
- REEP1 (receptor accessory protein 1)
- TNFSF9 (TNF superfamily member 9)
- MAN1B1 (mannosidase alpha class 1B member 1)
- POMT2 (protein O-mannosyltransferase 2)
- BCL3 (BCL3 transcription coactivator)
- PRSS8 (serine protease 8)
- RNF13 (ring finger protein 13)
- ULBP3 (UL16 binding protein 3)
- FJX1 (four-jointed box kinase 1)
- FSTL1 (follistatin like 1)
- RAB40C (RAB40C, member RAS oncogene family)
- ADAM19 (ADAM metallopeptidase domain 19)
- COPZ1 (coat protein complex I subunit zeta 1)
- TMEM9B (TMEM9 domain family member B)
- RMI2 (RecQ mediated genome instability 2)
- COA5 (cytochrome c oxidase assembly factor 5)
- SELENON (selenoprotein N)
- PIP5K1A (phosphatidylinositol-4-phosphate 5-kinase type 1 alpha)
- MSLN (mesothelin)
- GRAMD1A (GRAM domain containing 1A)
- FAR2 (fatty acyl-CoA reductase 2)
- DDX60L (DExD/H-box 60 like)
- MGAT4B (alpha-1,3-mannosyl-glycoprotein 4-beta-N-acetylglucosaminyltransferase B)
- ZBTB44 (zinc finger and BTB domain containing 44)
- FASTK (Fas activated serine/threonine kinase)
- FSD1L (fibronectin type III and SPRY domain containing 1 like)
- CDKAL1 (CDKAL1 threonylcarbamoyladenosine tRNA methylthiotransferase)
- TOR4A (torsin family 4 member A)
- VWA1 (von Willebrand factor A domain containing 1)
- LGALSL (galectin like)
- OSMR (oncostatin M receptor)
- S100A2 (S100 calcium binding protein A2)
- FAR1 (fatty acyl-CoA reductase 1)
- COQ10B (coenzyme Q10B)
- TMEM205 (transmembrane protein 205)
- TM7SF3 (transmembrane 7 superfamily member 3)
- PROM1 (prominin 1)
- ZNF136 (zinc finger protein 136)
- COPE (coat protein complex I subunit epsilon)
- PTPRU (protein tyrosine phosphatase receptor type U)
- NEMP1 (nuclear envelope integral membrane protein 1)
- LTBP4 (latent transforming growth factor beta binding protein 4)
- CACNA2D2 (calcium voltage-gated channel auxiliary subunit alpha2delta 2)
- COXFA4 (cytochrome c oxidase associated subunit FA4)
